Organism: Homo sapiens
Source: Harmonizome dataset CMAP Signatures of Differentially Expressed Genes for Small Molecules
Set type: small molecule perturbation
Association: gene-small molecule associations by differential expression of gene following small molecule perturbation
Measurement: gene expression by microarray

Increased expression (99):
POMT2, H2BC21, ZC3H12A, HIVEP2, TNFAIP3, ZFYVE9, CRY2, GADD45A, H2BC8, ESR1, TXNIP, IRS2, TMEFF1, DUSP1, ARC, SCAMP1, DSTYK, H2AC8, GADD45B, DDIT3, PCM1, EFNA1, FASTK, NDST1, RAB3A,
CCPG1, ADCK2, TAF9B, ETS2, KLF2, ETV5, TCF7L2, ELF3, INHBE, JUNB, RECQL5, EGR1, NFKBIA, SNAPC5, IER2, ICAM1, CGA, OSMR, SIPA1L3, HES1, ZNF473, IRF1, MRTFA, DUSP4, SAFB2,
NRF1, SRCAP, TJAP1, JUN, RND1, DSCAM, CYRIB, ZNF442, BHLHE40, CHAC1, AOX1, PLEKHA6, CUZD1, BMP2K, ZNF253, SLC20A2, EPS8L1, SMTN, WSB1, SIK1, PPP1R15A, CRELD1, AREG, E2F4, NR4A2,
INPP5B, TRPC5, MAFF, SNAPC2, BDKRB2, DLX2, KLF6, RCAN1, SSPN, ATF6, DOCK6, H3C2, OPTN, ZFP36, ATF3, PHLDA1, GEM, IFITM1, NR4A1, TFF2, EPOR, STK17B, FOS, DNMBP

Decreased expression (98):
- ACADSB (acyl-CoA dehydrogenase short/branched chain)
- ACSF2 (acyl-CoA synthetase family member 2)
- ACYP1 (acylphosphatase 1)
- AKIP1 (A-kinase interacting protein 1)
- ALOX12P2 (arachidonate 12-lipoxygenase pseudogene 2)
- AP1S1 (adaptor related protein complex 1 subunit sigma 1)
- APIP (APAF1 interacting protein)
- ARHGEF26 (Rho guanine nucleotide exchange factor 26)
- ARRB1 (arrestin beta 1)
- ATG2A (autophagy related 2A)
- BMP4 (bone morphogenetic protein 4)
- BPGM (bisphosphoglycerate mutase)
- C6orf47 (chromosome 6 open reading frame 47)
- CNNM4 (cyclin and CBS domain divalent metal cation transport mediator 4)
- COCH (cochlin)
- DZANK1 (double zinc ribbon and ankyrin repeat domains 1)
- ERI3 (ERI1 exoribonuclease family member 3)
- ERO1A (endoplasmic reticulum oxidoreductase 1 alpha)
- FOXRED2 (FAD dependent oxidoreductase domain containing 2)
- FZD2 (frizzled class receptor 2)
- H2AC13 (H2A clustered histone 13)
- HLA-J (major histocompatibility complex, class I, J (pseudogene))
- HSPA1L (heat shock protein family A (Hsp70) member 1 like)
- HSPA2 (heat shock protein family A (Hsp70) member 2)
- HSPB8 (heat shock protein family B (small) member 8)
- IGBP1 (immunoglobulin binding protein 1)
- IRF2BP1 (interferon regulatory factor 2 binding protein 1)
- ITPRID2 (ITPR interacting domain containing 2)
- KRT15 (keratin 15)
- LHX6 (LIM homeobox 6)
- LIME1 (Lck interacting transmembrane adaptor 1)
- LOC202181
- LRP3 (LDL receptor related protein 3)
- LZTR1 (leucine zipper like post translational regulator 1)
- MANEA (mannosidase endo-alpha)
- MAP9 (microtubule associated protein 9)
- MED15 (mediator complex subunit 15)
- MEX3C (mex-3 RNA binding family member C)
- MFAP2 (microfibril associated protein 2)
- MOSPD3 (motile sperm domain containing 3)
- MTSS2 (MTSS I-BAR domain containing 2)
- MVD (mevalonate diphosphate decarboxylase)
- MXD3 (MAX dimerization protein 3)
- NFE2L3 (NFE2 like bZIP transcription factor 3)
- NLRX1 (NLR family member X1)
- NMU (neuromedin U)
- NPY1R (neuropeptide Y receptor Y1)
- NUP42 (nucleoporin 42)
- NUP62CL (nucleoporin 62 C-terminal like)
- OXCT1 (3-oxoacid CoA-transferase 1)
- OXR1 (oxidation resistance 1)
- PAQR6 (progestin and adipoQ receptor family member 6)
- PELP1 (proline, glutamate and leucine rich protein 1)
- PGGT1B (protein geranylgeranyltransferase type I subunit beta)
- PHLPP1 (PH domain and leucine rich repeat protein phosphatase 1)
- PIGN (phosphatidylinositol glycan anchor biosynthesis class N)
- PIGZ (phosphatidylinositol glycan anchor biosynthesis class Z (Gwada blood group))
- PIM2 (Pim-2 proto-oncogene, serine/threonine kinase)
- PPP4R3B (protein phosphatase 4 regulatory subunit 3B)
- PROCR (protein C receptor)
- PRSS22 (serine protease 22)
- PTTG3P (pituitary tumor-transforming 3, pseudogene)
- RAB23 (RAB23, member RAS oncogene family)
- RAC3 (Rac family small GTPase 3)
- RHBG (Rh family B glycoprotein)
- RIBC2 (RIB43A domain with coiled-coils 2)
- RPS6KA1 (ribosomal protein S6 kinase A1)
- SCUBE2 (signal peptide, CUB domain and EGF like domain containing 2)
- SEMA4D (semaphorin 4D)
- SLC12A5 (solute carrier family 12 member 5)
- SLC16A7 (solute carrier family 16 member 7)
- SLC27A6 (solute carrier family 27 member 6)
- SLC29A2 (solute carrier family 29 member 2)
- SLC9A2 (solute carrier family 9 member A2)
- SNHG3 (small nucleolar RNA host gene 3)
- SOX12 (SRY-box transcription factor 12)
- SS18L1 (SS18L1 subunit of BAF chromatin remodeling complex)
- STEEP1 (STING1 ER exit protein 1)
- SUV39H2 (SUV39H2 histone lysine methyltransferase)
- SYNJ2BP (synaptojanin 2 binding protein)
- TBC1D17 (TBC1 domain family member 17)
- TCTN2 (tectonic family member 2)
- TET3 (tet methylcytosine dioxygenase 3)
- TICAM1 (TIR domain containing adaptor molecule 1)
- TMA7 (translation machinery associated 7 homolog)
- TMED1 (transmembrane p24 trafficking protein 1)
- TMEM184C (transmembrane protein 184C)
- TMUB2 (transmembrane and ubiquitin like domain containing 2)
- UQCR11 (ubiquinol-cytochrome c reductase, complex III subunit XI)
- VCPIP1 (valosin containing protein interacting protein 1)
- VEGFB (vascular endothelial growth factor B)
- WWC2 (WW and C2 domain containing 2)
- XYLT2 (xylosyltransferase 2)
- ZMYM1 (zinc finger MYM-type containing 1)
- ZNF552 (zinc finger protein 552)
- ZNF668 (zinc finger protein 668)
- ZNF767P (zinc finger family member 767, pseudogene)
- ZNF813 (zinc finger protein 813)

Gene set: felodipine-848
